# BRD-A25170757_1-(4,5-bis(benzyloxy)-2-fluorophenyl)-2-(methylamino)ethanol KLK-33_HEPG2_6.0_h_10.0_um

Organism: Homo sapiens
Source: Harmonizome dataset LINCS L1000 CMAP Signatures of Differentially Expressed Genes for Small Molecules
Set type: small molecule perturbation
Association: gene-small molecule associations by differential expression of gene following small molecule perturbation
Measurement: gene expression by L1000 assay

Increased expression (84):
RTN1, DHCR24, PECAM1, PCSK1, 1060P11.3, SLC1A3, CLGN, FTH1, SQSTM1, MT1X, CD163, UCP2, ADIPOQ, ATF3, GLUL, AP2M1, ARMCX1, LSS, HMGCS1, TRIB3, ADH1B, NRCAM, PPL, MAP7, SERPING1,
APOD, FABP4, FDPS, BEX3, HMGCR, FAM131A, DHCR7, ASS1, CYP51A1, SCD, FHL1, WARS1, IGFBP5, CLIC4, FADS1, CHI3L1, DDIT4, H1-0, GPX3, LGALS1, CHRDL1, PDZD2, VWF, TMEM176B, CD36,
ZBTB16, GPX4, SCG5, PCK1, RETREG2, RND3, AGT, FXR1, MSMO1, WIPI1, DCLK1, KLHL24, GRB10, MT1E, LMO2, C1orf115, MCCC1, PLIN1, LPL, CLU, FDFT1, NPTX2, IGHM, MT1H, MT1F,
TSC22D1, TMSB15A, RBP4, GRIA2, PSMD2, SPARCL1, SMPDL3A, PRUNE2, SQLE

Decreased expression (54):
ALOX5AP, ANXA3, ARG1, CCND1, CD24, CEACAM1, CEACAM8, COCH, COL11A1, COL3A1, COL5A1, CSTA, DEFA4, DNAJA1, DUSP6, EIF1AY, EPHA3, FN1, GCH1, GLS, HDDC2, HSPA2, ID1, ID3, IER3,
IKZF1, IL1R2, INPP4B, KLK11, KRT13, KRT14, KRT17, KRT5, LGALS3BP, LTF, LY6D, MALL, MMP8, MSH6, MXRA5, NXN, PFKFB3, PRKCA, RCAN1, RGS10, RPIA, S100A7, SLPI, SORL1, TCN1,
TMEM45A, TPM1, UBE2N, ZNF586
